Set: Differentially Expressed Proteins In The Cortex Of R6/2 Vs WT PXD008099
Species: Homo sapiens
Database: Enrichr library HDSigDB Human 2021
Set type: gene signatures collected for Huntington's disease research
Resource: https://www.hdinhd.org/

Genes (197):
TMEM132B, POLR2A, SGTB, GLO1, KIF21A, PPP3R1, CLU, EFHD2, CDKN1B, SCN4B, AK5, SYNPO, CAMK2A, L1CAM, APRT, LMNB1, ITPKA, SLC25A24, RPH3A, SORBS2, HP1BP3, KCNA1, RIN1, RASGRP2, GRM2,
NUP93, PREX1, ACSL6, PDE10A, DKC1, CNKSR2, SPR, IRGM, TTL, MAP6D1, GPT, DNAJB1, SNX14, PTS, INF2, FHL1, SMARCC1, ACADM, SPATA2L, SERPINA1, MRI1, NWD2, ACTN1, VSNL1, ASL,
PTBP1, LZTS3, WFS1, NUMA1, CBLN1, GPR37L1, TTYH3, MLF2, RILPL1, PPP1R1A, PCSK1N, DLGAP2, SELENOO, ARPP19, LINGO1, OLFM1, GPD1, NPY, CDK5R2, TMEM38A, PPP1R3G, ACADVL, SDHD, HSPA1B, PITPNM2,
SCRN2, ACOT11, DCTN6, GRIN2A, CCDC136, CAMKK2, UMPS, SERPINI1, KCNC3, PCBD1, ASTN2, NT5DC3, PDE2A, VIM, AKAP12, GRM4, SLC4A10, SERPINB9, RTN4RL2, BCAS1, NISCH, NECAB2, ABHD14B, CACNG3, RGS14,
LUC7L2, PDE1A, CAMKK1, DIS3L, TMOD1, DUS3L, DLGAP1, DGKZ, SERPINA3, BAIAP2, CAB39L, HAPLN4, LMO7, NRN1, ANKRD13D, SYT2, SLC25A21, SYT12, ACAP2, SNX2, BRINP2, OGA, CACNA2D3, HPCAL4, ANKFY1,
LGI2, GSG1L, LGALS3BP, ADPRM, TTPAL, SAE1, RGS20, PPP1R1B, PZP, LMNB2, CLINT1, TAF15, PTPN5, PRRT3, ARMCX5-GPRASP2, PLPP3, CRK, PRKCD, MYO9A, CPLX2, DDC, MFGE8, PPP3CA, RRAS, FBXL16,
PRODH, CPLX3, KIAA1549L, ADPRH, STAT1, TFRC, CRIP2, GPRASP2, STOML2, NPTXR, ARHGEF2, SEC23B, LPCAT4, PVALB, FBXO6, PDE1B, LAMP5, HSPA1A, TRIM28, ITPR1, SEMA4A, SV2C, MBLAC2, THEM6, TBC1D24,
PFAS, ABLIM2, GRIA3, AIFM3, HMGCS1, KALRN, FDPS, LRRC4, PRKCB, GPRASP1, RASGRF2, KCNJ10, DLGAP3, MAST3, GAA, MTPN, NGEF, LDHD, SMC1A, LRRC8D, TMEM43, UPF2
